Organism: Homo sapiens
Source: Harmonizome dataset LINCS L1000 CMAP Chemical Perturbation Consensus Signatures
Set type: small molecule perturbation
Association: gene-small molecule associations by differential expression of gene following small molecule perturbation
Measurement: gene expression by L1000 assay

Increased expression (204):
SLC26A10P, CBFA2T2, NINL, DYNC1I1, HOXD11, HGSNAT, BBOF1, DLX5, GALNT12, ZBTB14, CSGALNACT1, CTSB, EGLN1, RAMP1, GTF2H5, BMP8A, LOC155060, FOXG1, RSPH14, SPA17, EFHC2, SH2D1A, CEP290, PDE8B, EYA1,
POM121L9P, EEF1AKMT3, CLDN7, KLRC3, NRN1, IL33, MNX1, ZNF248, CREBZF, DEXI, APBA2, TSPOAP1, COMT, TSNAXIP1, IBSP, RAB23, MYH11, RAG1, LUC7L, LZTFL1, PAX9, MEPE, DPY19L2P2, DIP2C, IFT52,
HMGN1, H2AC8, ACP5, PHF8, SPAG11B, POMZP3, FAM120C, DPP6, PLTP, LINC00339, NCAM1, HIP1R, PTPRM, DYNLT1, LRRC23, GMCL1, NIPSNAP2, UCHL1, PBX1, HOXD10, HLA-DMB, KDM7A, HOXA1, GPR132, IFT81,
GLUL, MDK, FAM114A1, RIBC2, ICA1, S100P, ATP5MG, TGDS, MKS1, TAF4, DNAAF1, NMB, RNASEL, ZNF273, MITF, SLC25A36, DIXDC1, CRYL1, ASIC4, ACTR8, ST14, CEBPD, LTF, ZNF117, CXCR3,
SNX6, SLC35A1, GPX7, GOLGA7, NEIL1, FIRRM, HDAC2, PACRG, ZNF467, ZNF767P, TMEM134, MRTFB, PLCG1, RHPN1-AS1, MMP14, KLF3-AS1, CD2, CD9, TCIRG1, SNTA1, KAT6A, IFT56, TXNRD3, TRAPPC9, MR1,
ELSPBP1, PCSK1N, CYP2A13, ACTL8, CTDSP2, TCFL5, GPR162, DBF4, MGAT4A, P2RX2, GOLGA8A, ST13, TTLL3, PYGO1, CFAP45, PDGFC, GCHFR, REV3L, HOXA11, GGA2, PIK3IP1, KIF5C, KLRG1, LRP1, ZCCHC14,
KRT13, DDHD2, MTCH2, ERCC3, NPL, MYCBP, POLE, SDHC, LY6G5C, PRRX1, ATP4B, SPP1, MIR9-1HG, MSX1, AKAP7, SLC25A40, HTR2B, CBY1, PLN, ZNF75D, CD52, CAMP, ADCY6, BANP, RALGDS,
ABCG2, CDK8, FOXC1, KLHL22, RIT1, PERP, FUCA1, ZDHHC4, GDF9, LMOD1, ATP12A, MAP3K7, METTL9, WTAP, LDHB, VTI1B, GNPDA1, GALNS, CYBRD1, H2AC25, ALDH1L1, FBXL2, CDCP1, TMEM231, EDDM3A,
PRAME, CYP2F1, PAXBP1, SPEG

Decreased expression (218):
IL37, IL36G, ASCC3, KLK7, PHF24, RUNX1T1, LCE2B, DHCR24, FRMPD1, TSLIG3A, TCHH, CELF2, HNRNPAB, IL36RN, UNC93A, PPEF1, CCDC198, MYH8, DSC1, KLK6, LILRA1, CCNA1, ALDH7A1, EIF4G2, KLK8,
LY6G6C, FLRT3, RTN2, PLAAT3, ANXA9, HARS1, TNNT2, ITPR2, PPP2CA, CNTNAP2, PLK2, ABCA12, PLA2G2F, AEN, FTO, TIMM23, FBXW2, SCGB2A2, TBCB, SLC17A1, CALCR, STK10, ANKRD27, SLAMF7, LRTM1,
NEFM, AGL, SCN11A, AVL9, PCSK6, MLEC, SARS1, GTF2F2, GNAT2, CYP11A1, ITGA4, DDX11, NGFR, FETUB, CHAC1, GLRA3, HSP90AB1, SLC34A2, OXTR, CMA1, CDSN, EDNRB, SEC31A, RORB, FAM30A,
PLXNC1, HSPA12A, ACTN3, RAP1GDS1, SULT1C2, ATP6V1B1, GALNT10, PNPO, HAL, LGALS3BP, PRMT2IP, POLR3G, FGL2, AADAC, TMEM53, MYH3, PIP, SH2D3C, SNX29P2, CYSLTR1, KRT12, CER1, KRT75, UBE2J1, MPZ,
ACVRL1, SLC17A6, DPP4, FKTN, WWP1, TAF4B, TNFSF9, RAPGEF5, USP4, EXOSC1, ZNF217, CDV3, PNOC, SV2C, IFNA6, SKA1, NAT8B, BBOX1, PSMF1, TNNI1, NTRK1, HECW1, MACF1, DEFB4A, GRPR,
SEC24C, CFB, KPLCE, FUT1, CLIC5, RAPGEF4, KCNV1, SLC5A1, HOXD1, BRMS1, ACOXL, AZGP1, NDUFAF5, KCNK15, GAB2, MICU1, PANX1, CPSF6, SLC28A3, CDH1, ACTA1, GAS2, EPB41L3, SLC17A3, ATXN3L,
CAPN5, KRT2, NARS1, CDK5R2, CCKBR, PSMC5, DCHS1, CDC14A, SMR3A, SNTB1, UFM1, DDC, ACAA2, RAB17, KRT14, SCGB1D2, IMPG1, TEX13A, ADGRE3, CHODL, ALLC, DYNC1LI1, TRIM22, BPNT1, LDB2,
IL20RA, SH2B3, CRHBP, DOCK2, INSL3, TNNC2, ST6GAL1, PCBD1, NR1H2, IL17B, EPRS1, NOD2, CYP17A1, EXOSC5, KDR, THSD4, KIF1A, ARF1, RPS27L, SLCO3A1, KCNH6, ATG3, PTGER2, HSD17B8, WDR7,
MZB1, SKIC3, ARPP21, RHO, SEL1L, FBXO24, ATP1B4, PREP, CASS4, PDE12, NECTIN1, QPCTL, SECISBP2, HYAL1, ELOVL4, HSPA9, PIEZO2, BLK

Gene list: BRD-K16937802
